Gene set: CPC006 H1299 6H-pp-110-22.2000007629
Species: Homo sapiens
Database: Enrichr library LINCS L1000 Chem Pert
Set type: genes differentially expressed after treatment with a drug or compound
Resource: https://clue.io/

Up-regulated or higher (49):
- ADGRE5 (adhesion G protein-coupled receptor E5)
- ADH5 (alcohol dehydrogenase 5 (class III), chi polypeptide)
- AKAP13 (A-kinase anchoring protein 13)
- AMELY (amelogenin Y-linked)
- APOOL (apolipoprotein O like)
- ATG9A (autophagy related 9A)
- BICD1 (BICD cargo adaptor 1)
- BIN3-IT1 (BIN3 intronic transcript 1)
- BTF3P11 (basic transcription factor 3 pseudogene 11)
- BTN3A2 (butyrophilin subfamily 3 member A2)
- C6orf15 (chromosome 6 open reading frame 15)
- CALCRL (calcitonin receptor like receptor)
- CALM1 (calmodulin 1)
- CAPN10 (calpain 10)
- CCDC92 (coiled-coil domain containing 92)
- CCNA2 (cyclin A2)
- CHD4 (chromodomain helicase DNA binding protein 4)
- CIZ1 (CDKN1A interacting zinc finger protein 1)
- COPS7B (COP9 signalosome subunit 7B)
- EI24 (EI24 autophagy associated transmembrane protein)
- GALR2 (galanin receptor 2)
- GPER1 (G protein-coupled estrogen receptor 1)
- GTF3C1 (general transcription factor IIIC subunit 1)
- HMMR (hyaluronan mediated motility receptor)
- IFNAR1 (interferon alpha and beta receptor subunit 1)
- IMPDH1 (inosine monophosphate dehydrogenase 1)
- KBTBD11 (kelch repeat and BTB domain containing 11)
- KCNK5 (potassium two pore domain channel subfamily K member 5)
- MAGI1 (membrane associated guanylate kinase, WW and PDZ domain containing 1)
- MAPRE3 (microtubule associated protein RP/EB family member 3)
- MEAK7 (MTOR associated protein MEAK7)
- MPC2 (mitochondrial pyruvate carrier 2)
- NR0B1 (nuclear receptor subfamily 0 group B member 1)
- NR0B2 (nuclear receptor subfamily 0 group B member 2)
- NT5C (5', 3'-nucleotidase, cytosolic)
- PIGF (phosphatidylinositol glycan anchor biosynthesis class F)
- PRKG1 (protein kinase cGMP-dependent 1)
- PSRC1 (proline and serine rich coiled-coil 1)
- QKI (QKI, KH domain containing RNA binding)
- SYNRG (synergin gamma)
- TCFL5 (transcription factor like 5)
- TM4SF1 (transmembrane 4 L six family member 1)
- UBR7 (ubiquitin protein ligase E3 component n-recognin 7)
- ZSCAN5A (zinc finger and SCAN domain containing 5A)
- ZSWIM1 (zinc finger SWIM-type containing 1)
- ZWILCH (zwilch kinetochore protein)
- ZWINT (ZW10 interacting kinetochore protein)
- ZXDB (zinc finger X-linked duplicated B)
- ZXDC (ZXD family zinc finger C)

Down-regulated or lower (87):
CDK6, ZMIZ1, EXTL3, EML3, CHMP6, ACAA1, FRS3, HDAC6, ANGPTL2, COL11A2, LINC01565, BCAN, CEP72, BATF, FAM13A, CCL18, RFX1, EED, MTERF3, ZNF862, DYNLL1, FGFR2, DFFB, FOXO1, CHMP1B,
ARHGAP25, MELK, BZW1, RECK, NRG1, SH3BP5, ZNF83, DICER1, FKBP4, APIP, ATRAID, C14orf93, SIKE1, BCL7A, ERC2, MRPL19, ZNF821, SLC22A1, DEPDC5, ARHGAP35, SRC, HSPA8, GABRR2, CAB39, ESRRA,
URI1, BABAM2, PLXNA1, CRK, AJAP1, GFRA2, CA4, RPL18, GNAS, YJU2, SSTR3, BBS4, NAXD, HSPH1, CBFA2T2, RFPL2, CERS4, CHD8, FADS3, ARF1, HLA-DMA, COBLL1, CNPY2, PLP1, AP3S2,
SLC30A10, MIIP, LPGAT1, ACSBG1, COL18A1, PECR, DPP6, ELAVL4, HOXA10, HEMK1, ASIC2, BRAP
